CUTA
Homo sapiens, Harmonizome dataset CM4AI KOLF21J CRISPRi Gene Perturbation Atlas

cutA divalent cation tolerance homolog (E. coli).  (NCBI Entrez Gene Database, 51596)

Set type: gene perturbation
Association: gene-gene perturbation associations by differential expression of gene A following perturbation of gene B
Measurement: gene expression by RNA-seq

Increased expression (221):
ANO3, CD160, ANKRD61, PCDHB9, DAW1, PLEKHN1, GCKR, SLC4A1, TGM4, ALOX15B, IL5RA, HKDC1, GLB1L, CDK20, RRH, C1orf146, NPPC, GRIN2C, RPS21-DT, AGA-DT, UPK1A, RXRB, DNAAF6, H4C13, NLRC5,
HGD, CD96, BTN1A1, PAX7, SELPLG, SH2D7, KLRK1, OVOL1, VTN, SACK1A, UPB1, SPATA31A6, CD300A, GSG1, ZSCAN22, ACTL7A, SMIM9, TTLL9, F2, S100A9, ATOH1, TAS2R19, RSPO1, PTGER4, GDNF,
TLX3, NEU4, GABRA4, SSTR4, GPR26, RGL4, DRP2, BMP3, OR1R1, CAPN9, GPR34, RD3, DNAAF1, SPRR2F, SPATA31G1, TMPRSS7, TMPRSS3, SOHLH1, C2orf72, GBP6, DRC5, ANKRD42-DT, LOC124906010, CFAP276, CABCOCO1,
NSG2, CPHXL2, TMEM275, DOK2, CSK, CFAP52, CATSPER3, OR51B2, AGT, CFAP99, TFPI, OR2A2, SYCP1, TMPRSS11A, NPIPB9, C1orf162, KCNAB1, DDTL, ARHGAP15, ABHD15, GTSF1, CCR9, CCR3, C6orf118, SH3TC2,
FAM187B, BTNL2, SLC6A12, ALAS2, PHOSPHO1, KCNC2, SCGB1A1, TSPAN33, FGR, FCRLB, IER5L, SIGLEC15, PXT1, PRSS37, ZBED6, DNAH10, ZC3H11D, CXCR5, KRT222, CYP1A1, TIGD3, CAMK2A, GLT1D1, HAVCR1, ENTPD8,
KCNK3, ALPK1, GAL3ST2, DRD3, P2RX3, SDS, TMEM45B, CYP2D6, ADAP1, TSPAN19, GOLGA8R, FAM161B, SGCA, STAP1, RAD9B, ABCA2, GSTT2, AIPL1, CFP, CFB, HMX1, TPH1, ICAM4, ATP6V0D2, INVS,
IBSP, PADI4, NOBOX, DMRTC1, ADAM20, LPA, CD28, IL33, CD27, ATG7, SV2C, UCMA, TOMM40L, MOAP1, FIZ1, RNF111, ZNF283, PHC1, ZER1, MAGT1, ITSN2, MAP1A, FOXL2, STAT6, SMG8,
AIMP2, KCNB2, SIK1, CORO6, CEMIP2, CPEB4, RGS14, HIPK4, ANKMY2, PPP2R1A, ZNF613, FMNL1, ADH5, POLI, SAMHD1, EXTL3, CDC42BPB, HEATR1, UBLCP1, ADAMTS3, ALG11, HDX, C13orf42, PFN2, KDM2A,
TMEM192, PKD2, TMEM74, ZNF562, LYRM9, NEIL3, MARK3, STMN3, MKRN2OS, PRMT2IP, TOE1, RGS2, SETD5, ITGB1BP1, PTH2R, SCN3B, DEGS2, HPGD, NFYA, KCNJ14, B3GAT1

Decreased expression (105):
DVL2 CPT1A ZSCAN31 TNFSF13B SLC25A20 TMEM70 CUTA LAMP1 C3orf70 ZNF449 LACC1 BEX2 BEND6 TMIE C1orf202 COL7A1 DIO1 SERTM1 HES2 KRTAP13-4 ZNF324 TMEM88 ERFE FAM86B2 KCNJ2
CAPN14 TSSK6 CLDN23 HTR6 EQTN BARX1 TMPRSS4 TRPC3 CFAP157 GRAPL EPN3 PLA2G4B BMX PRPH2 RIN1 MATN4 F10 SIDT1 PIK3IP1 CDH15 IFIH1 KCNJ11 CARD9 NT5DC2 CFAP251
DUS3L SREBF1 VRK2 TNFRSF10C TCF19 TRAPPC14 CLUL1 TRMT61B PKP2 TSKU DHPS RADX CD101 ANKRD40 ABHD4 SHISA2 MND1 FANCD2OS SLC16A7 DSTN AVIL MROH8 ZNF419 PHF13 EHMT1
ISG20L2 SPN IL11RA SLC12A1 ARL3 ELAC1 EDNRB PLPP2 INTS1 DAAM2 MAP3K7 SOD2 ZBTB43 ANKRD10 SDK1 NALCN NOS3 DGKQ NRP2 SPAST ZNF770 XDH FDPS SLF1 SACK1D
CDS1 CCNT1 NLGN4X BTRC RNF41
